Gene set: Genes Up-Regulated In HD Grade 2 Markers In Human Frontal Lobe BA4 (HG-U133B) GSE3790
Species: Homo sapiens
Database: Enrichr library HDSigDB Human 2021
Study: GSE3790
Set type: gene signatures collected for Huntington's disease research
Resource: https://www.hdinhd.org/

Genes (98):
CYBRD1 STON2 BDH2 GTF3A CAMTA1 SLC14A1 MALAT1 KMT2C B3GAT2 INO80D GKAP1 SLC7A2 SYTL4 LRP2 TEAD1 AMER2 LCOR ARHGEF26 PPP4R2 KDM1B DIS3L2 SLC44A1 GLIS3 PPM1K ARHGAP5
FKBP5 PAX6 CCDC117 ACSS3 MGST1 GPR155 SLC38A2 SOX2 MEGF10 NFIA KLHL24 ZBTB20 AK4 GJB6 SLC16A9 PDK4 RNF182 RFX4 GPRC5B GNA13 LIX1 ZC3H12C ASPH LATS2 CHPT1
BRWD1 YAP1 ANAPC16 DLG1 DOCK9 SASH1 FAM107B TGFBR3 CBFA2T2 SMAD1 IGDCC4 DLL1 RHOBTB3 NPAS3 MAML2 MIR100HG AK4P3 GOLIM4 CNIH4 GABRG1 AQP4 PM20D2 SOS1 IL17RB ZNF638
BMPR1B ZNRF3 TGFB2 BBX RASSF8 ZNF652 ERBIN RFTN2 MSI2 DTNA SLC18B1 TNRC6B UHRF1 KDSR SLC25A18 LIFR ITGB8 SMAD5 ZIC2 SALL3 TLCD4 FDFT1 NHSL1
